# 7d VPA

Organism: Rattus norvegicus
Source: Enrichr library TG GATES 2020
Set type: genes differentially expressed in rat or human cells and tissues after a compound
Resource: https://toxico.nibiohn.go.jp/english/

Genes (54):
Tiparp Elovl2 Acsf2 Abcb1a Naa15 Mfsd2a Vnn1 Meox2 Gpt Fcnb Eci1 Cpt1a Apoa4 Cdc50b Pspc1 Ehhadh Rdx Psma7 Abcg5 Adh1c Slc43a1 Aldh1a1 Fabp2 Ak4 Klf9
Hykk Rgs3 Slc38a3 Nfe2 Rt1-ec2 Abca8 Nr1d2 Olr59 Slco1a6 Ramac Aldh1a7 Acot2 Phlda3 Dusp6 Zfp212 Osbpl11 Dtwd2 Pira2 Hs2st1 Cyp4a1 Egr1 Igfbp3 Me1 Icoslg Lrtm2
Igg-2a Rexo4 Aig1 Zbtb20
